Silenced gene: KANSL2
Species: Homo sapiens
Database: CM4AI KOLF21J CRISPRi Gene Perturbation Atlas, Harmonizome

Up-regulated genes (280):
AARD, ACSS1, ADAT3, ADGRE3, ADGRF3, ADPRH, ALOXE3, ALX3, ALX4, ANGPTL3, APOBEC4, APOH, APOL6, APOLD1, ARHGAP40, ARHGDIG, ARMC12, ASB14, ASPA, ATP13A3, AZU1, B4GALT3, BCO1, BHLHA15, BIRC3,
BIRC7, BMP8B, BOLL, BTLA, BTN1A1, C17orf107, C17orf114, C1QL2, C1QTNF2, C22orf42, C4BPA, C9orf152, CABP5, CALY, CAMK2B, CARD6, CATSPERH, CC2D1B, CCDC159, CCDC87, CCN4, CD19, CD1C, CDC50B, CDH10,
CDKN2B, CDPF1, CENPVL3, CEP162, CFAP47, CHAD, CHRNA10, CHRNB2, CHRNG, CIMAP1B, CIPC, CIZ1, CLEC4A, CLEC5A, COL12A1, COXFA4L2, CPO, CRACDL, CRYBG3, CSF1R, CTSK, CTXND1, DIP2A, DND1, DOC2B,
DTWD1, EDDM3A, EML2, EPRS1, EZHIP, FABP12, FADS6, FAM222B, FAM43B, FBXO15, FCRL5, FGF6, FGFBP1, FITM1, FLRT3, FMOD, FNDC1, GABRR3, GAD2, GATAD1, GCNT3, GDPD5, GGN, GIPC3, GOLGA6L4,
GOLGA6L7, GPR26, GPR35, GPR62, GRIN3A, GRM6, GSN, GTF2F2, H2BC1, H2BK1, H3C13, HBA1, HBA2, HGF, HLA-DPA1, HORMAD2, HTR1E, IDO2, IGSF6, IL17RB, IL17REL, IL18, IL18RAP, IL22RA1, IL31RA,
IL32, IMPG1, INF2, IYD, IZUMO1, IZUMO3, KCNE2, KCNJ1, KCNN4, KCNRG, KCTD11, KCTD18, KLB, KLHL34, KLK11, KLLN, KRT80, LATS1, LCN12, LCN15, LILRB4, LMOD3, LOC122526780, LOC124903317, LOC124906892,
LOX, LRRC24, LRRC38, LRRN4CL, LRRTM1, LTB4R2, LTF, MFNG, MMP10, MMP3, MOG, MOGAT3, MPL, MRPL53, MT1M, MUC1, MYBBP1A, MYBPHL, MYL11, MYO1G, NAB2, NDUFAF3, NLRP3, NOX1, NPIPB9,
NPR3, NRROS, NRXN3, NT5C1B, NUDT17, OC90, ODAPH, OGDH, OSGIN1, OTP, OTULIN, OXT, P4HA1, PCDH12, PDCD1, PEX12, PF4V1, PIWIL2, POU2AF3, POU3F3, PPY, PRPS2, PRSS53, PRTN3, PSCA,
PTPN3, RALGPS2, RASD2, RASL10A, REEP1, RFPL2, RGS14, RPL21, RSPH4A, RTP4, S100B, S1PR1, SCARA5, SERPINB10, SERPINB8, SIM1, SLC22A6, SLC22A7, SLC27A6, SLC2A9, SLC30A10, SLC39A4, SLC39A5, SLC46A2, SLC6A13,
SLC7A4, SMTN, SP100, SPAAR, SPACA1, SPDYE4, SPI1, SPIN2A, SPINK13, SSTR2, STARD3, STOML1, STPG3, STUB1, STUM, TAOK2, TDRD10, TEX53, TFEC, TFF3, TGM7, THPO, THSD8, TMEM120B, TMEM215,
TMEM266, TMEM45B, TMEM74B, TMPRSS11F, TNFAIP3, TNFRSF18, TNNI1, TNS2, TP73, TRHR, TRIT1, TRPM5, TSC2, TSPAN8, TTC9B, TUBB2B, UBA7, UGCG, ULBP1, USP17L2, USP26, VIPR2, VWC2L, WASHC5, WDR25,
WFDC1, ZCCHC12, ZCCHC8, ZNF503, ZNF527
